CB-36-TO28_1uM
Homo sapiens, Harmonizome dataset NIBR DRUG-seq U2OS MoA Box Gene Expression Profiles

Dose=1uM, [(9Z,19Z,21Z)-2,15,17,27,29-pentahydroxy-11-methoxy-3,7,12,14,16,18,22-heptamethyl-26-[(E)-(4-methylpiperazin-1-yl)iminomethyl]-6,23-dioxo-8,30-dioxa-24-azatetracyclo[23.3.1.14,7.05,28]triaconta-1(29),2,4,9,19,21,25,27-octaen-13-yl] acetate (Novartis, 135932822)

Link: https://pubchem.ncbi.nlm.nih.gov/compound/135932822
Set type: drug perturbation
Association: gene-drug perturbation associations by differential expression of gene following drug perturbation
Measurement: gene expression by RNA-seq

Increased expression (1):
MCM5
